Genes Up-Regulated In Mbnl2 Binding Sites In Frontal Lobe From Myotonic Dystrophy 1 Patients Vs Healthy Controls GSE68890
Homo sapiens, Enrichr library HDSigDB Human 2021

Study: GSE68890
Set type: gene signatures collected for Huntington's disease research
Resource: https://www.hdinhd.org/

Genes (39):
GGT7, SLC9A9, ZC3H6, CUL9, PTH2, PRR22, INAVA, THAP12, RNF14, RARB, ARG2, EOLA1, KCND3, PRKCG, MRPS35, EIF2AK3, ERMAP, SPPL2A, EOLA2, ZFAND1, TRMT2A, ZNF746, MAN2C1, THOC2, RAB3C,
SLC25A18, ADGRB1, KCNN3, TM9SF2, YBX1, FBXL4, INCENP, APEX1, ECT2, MAP3K4, TMEM209, NPPB, CHSY3, POU6F2
